TUL-XVIII076
Homo sapiens, Enrichr library LINCS L1000 Chem Pert Consensus Sigs

Set type: genes differentially expressed after treatment with a drug or compound
Resource: https://maayanlab.cloud/sigcom-lincs/#/Download

Up-regulated or higher (246):
VANGL1, GALNT12, ENPEP, AFP, PLLP, LAMA5, VWF, NETO2, IL1B, G3BP2, STC1, PLK1, LAMB1, TES, MAF, GASK1B, SHTN1, SCG2, CPNE1, FLT1, TRIP13, ARHGAP45, HLA-DPA1, CX3CR1, OPHN1,
PRAME, ZMYND8, CAV1, INAVA, SLC25A24, EHBP1, ADGRL4, PCP4, CDH1, HMGN3, BPIFA1, CNPY3, SPRR3, MGST2, PBX3, SKAP2, COL15A1, MAGEA4, P3H2, PSMA7, ZNF512B, RNASET2, PLXDC1, MAGEA3, ZBED8,
GUCY1A1, NPR1, PMEL, XRCC2, HOXA5, AHCY, PTK2B, PEG10, CAV2, TMEM45A, MYL9, LSM8, OLFML2A, MBP, LPAR3, ZNF160, DNMT3B, LRRFIP1, LPP, EIF5A, KDR, PIP, FGG, GINS1, CHL1,
ATP5F1E, HEY1, ALDH3B2, DIP2A, PHKA2, ZNF721, CITED2, PNN, COTL1, FGA, TFPI2, CTPS2, POSTN, BEX3, FHOD1, PODXL, DCAF16, JADE2, BCHE, MAP2K6, CLEC2B, MUC5AC, NDUFB4, HOXC6, PPP1R13B,
NDUFC1, TGFBR2, SCD5, ADGRG6, IGFBP3, ALDOA, GNAS, KLHL23, GYG2, CPE, NTS, UBQLN2, NLGN4X, PEG3, CD1E, UCKL1, MIS18A, PLK2, DNAJC12, FRZB, LYZ, ANGPT2, ESR1, FGFR2, ADORA2B,
OARD1, USB1, EGFL6, PERP, ODC1, PON2, NID1, CHGB, POLR2I, MAGEA12, AP1S1, IVNS1ABP, IFITM3, CD200, NPDC1, TPM4, PHKA1, MUC16, CFI, GNAI1, RAN, TLN1, RBKS, MXRA5, CSF1R,
UBFD1, SNX10, ZNF91, MLF1, ZYX, SMARCA1, LAPTM4B, ISG15, ZNF665, ITFG1, STEAP1, ARPC3, EFNA1, RAD51C, PDZD2, CALD1, IDE, TGIF2, BANP, ZNF652, HIP1, SNRPD1, THBS2, IKZF1, TENT5A,
AKIRIN1, ISYNA1, THAP11, GRWD1, CAST, ZNF611, GLG1, HAUS2, ARG2, CHST1, TFF1, ADAT1, NINL, ATP8B1, ZFPM2, PDE8B, PBX1, ZNF281, WT1, SPDEF, TOR1A, PSRC1, GALNT11, PRNP, SELENOP,
CHD3, MAGEA6, NVL, USP13, ABCG1, ANXA1, EGLN3, APRT, TFDP2, COXFA4L2, F2RL1, ACKR3, CISD1, DYNLL1, UFC1, ZNF44, MAGEF1, PRR11, RAB5C, PCSK1, F2R, PRKCB, DEGS1, MMP9, FILIP1L,
FANCL, MYH10, RGS5, ZNF93, SHC1, CTNND1, COL1A2, FCGBP, PARP2, CD99, MEIS1, IL6R, NR4A2, PLS3, BNC2, ZBTB10, HOXB2, ADGRF5, FTO, MAGEA1, DLK1

Down-regulated or lower (247):
ABCA8, ABCC4, ABL1, ACSL1, ACTB, ADCY9, ADH1B, ADO, AGT, AKR1C3, ALDH1A1, ALOX5, ANKRD28, ANOS1, ANPEP, APLP2, APOD, ARIH1, ARL8B, ASNS, ATF4, BASP1, BICC1, BIN1, BTG1,
C1S, CAMK2N1, CCN2, CD52, CD55, CD59, CDO1, CH25H, CHI3L1, CHST15, CKM, CLC, CLCN3, CLIC3, CNN3, COL11A1, COMP, COX7A1, CPA3, CRAT, CRIP2, CRISPLD2, CSF2RB, CYB5R1, CYP1B1,
CYP2E1, DACH1, DCN, DDIT4, DEPP1, DEPTOR, DHRS7, DIPK1A, DNAJA3, DNAJB2, DNAJB9, DRAM1, EDEM1, EFEMP1, EFHD1, EMP1, ENC1, ENTPD4, EPS8, EZR, FABP1, FADS3, FBLN1, FBLN2, FBP1,
FBXW2, FGF9, FKBP11, FTH1, GABRP, GC, GDF15, GFAP, GMFB, GOLGA4, GOLT1B, GPX1, GRB10, GZMB, HBB, HBD, HEPH, HERPUD1, HMCES, HMGCS1, HMGCS2, HSD11B1, IFI30, IFITM1, IGFBP2,
IGFBP6, IL15, IL32, INHBA, IRAK3, IRF7, IRS2, ISG20, ITGBL1, JCHAIN, JMJD1C, KANK1, KCNN4, KCTD5, KHDRBS3, KRT14, KRT23, KRT5, KRT7, LASP1, LGALS1, LGALS3, LGALS4, LGR5, LMCD1,
LTBP2, LTBP3, MALL, MAP3K7CL, MAPKAPK2, MED24, MET, MICB, MMP12, MMP7, MTERF3, MTMR11, MYBL1, NCAN, NDNF, NDP, NMT2, NNMT, NPC2, NRGN, NT5E, NUP58, NUPR1, OLFM4, OSR2,
PAX5, PCK2, PCSK5, PDGFRA, PFKM, PHF11, PID1, PLEKHF2, PLPP3, PMP22, POU2AF1, POU4F1, PPBP, PPL, PPM1B, PRG2, PROM1, PRR16, PSAT1, PSG5, PTGDS, PTPRD, PTX3, PUF60, QPCT,
RAB2A, RAP1GDS1, RECK, RGS13, RGS2, RPS6KA2, RRAS2, RUBCNL, S100A12, S100P, SCRG1, SEL1L, SERPINB1, SERPINB5, SERPINB9, SERPINE2, SERPING1, SFN, SLC1A1, SLC20A1, SLC26A3, SLC30A1, SLC31A2, SLC35D1, SLC7A5,
SMAD7, SMAGP, SMYD2, SOD2, SORBS2, SOX9, SPINK1, SPON1, SPTBN1, STAP1, STC2, STK17A, SULT1C2, TAGLN, TBX3, TCL1A, TGFBI, TLE4, TLR4, TMEM100, TMEM41B, TMPRSS2, TNFRSF17, TPM2, TPSAB1,
TPSB2, TPST2, TRIB2, TRIM22, TSPAN13, TSPAN8, TST, TXNDC9, TXNIP, UGDH, UGT2B4, VBP1, VEGFC, VIM, VPREB3, XBP1, ZBTB18, ZEB1, ZEB2, ZFP36L2, ZNF185, ZNF451
